# BRD-A45498368_WYE-125132_A549_24_h_3.33_um

Organism: Homo sapiens
Source: Harmonizome dataset LINCS L1000 CMAP Signatures of Differentially Expressed Genes for Small Molecules
Set type: small molecule perturbation
Association: gene-small molecule associations by differential expression of gene following small molecule perturbation
Measurement: gene expression by L1000 assay

Increased expression (118):
1060P11.3, ABCC3, ABCG1, AMDHD2, ANXA3, ANXA4, BCL2L1, BEX1, BHLHE41, CADM1, CAMK2N1, CAMLG, CAPN2, CCN3, CCNB1IP1, CCNG2, CD44, CD55, CDK5RAP3, CEACAM6, CGA, CIRBP, CTSD, CYFIP2, DNAJC6,
DUSP4, DUSP5, EGFR, EPAS1, EPCAM, F13A1, FBN1, FOLR1, FOSB, FOXO3, GALC, GATAD1, GOLGA8H, GPR137B, GRN, GSDME, GSE1, HTATIP2, IDS, IGBP1, IGF1R, IGF2R, IRS1, IRS2, ITGB4,
ITPR3, JADE2, KCNN4, KIF5C, KLF6, KRT7, LAMC2, LETMD1, LGALS3, LOC399491, LOX, LRPPRC, LTBP1, LTBP3, LXN, LY75, MAFF, MAP1B, MARCKS, MET, MNT, MTMR11, MTSS1, MXI1, NEAT1,
NOP53, NPC1, NT5E, OPTN, PARP6, PDGFC, PGLS, PIK3IP1, PKD1P1, PLCB4, PLIN2, RAB32, RBKS, RBM34, RELB, RIOK3, RPL38, RPS11, RSL1D1, SCG2, SERPINB1, SERPINE1, SH3YL1, SKIC3, SLC16A6,
SOX4, SPINT2, SPOCK1, STEAP3, STX1A, SULT1C2, TFPI, TFPI2, TGM2, TPP1, TRAPPC6A, TXNIP, USE1, VAT1, VDAC1, VWF, WDR45, ZBTB38

Decreased expression (139):
- AQP3 (aquaporin 3 (Gill blood group))
- ASF1B (anti-silencing function 1B histone chaperone)
- ASPM (assembly factor for spindle microtubules)
- ATAD2 (ATPase family AAA domain containing 2)
- AURKA (aurora kinase A)
- AURKB (aurora kinase B)
- BCHE (butyrylcholinesterase)
- BIRC5 (baculoviral IAP repeat containing 5)
- BRCA1 (BRCA1 DNA repair associated)
- BUB1 (BUB1 mitotic checkpoint serine/threonine kinase)
- BUB1B (BUB1 mitotic checkpoint serine/threonine kinase B)
- CCNA2 (cyclin A2)
- CCNF (cyclin F)
- CDC25A (cell division cycle 25A)
- CDC6 (cell division cycle 6)
- CDC7 (cell division cycle 7)
- CDK1 (cyclin dependent kinase 1)
- CDK2 (cyclin dependent kinase 2)
- CDKN3 (cyclin dependent kinase inhibitor 3)
- CENPA (centromere protein A)
- CENPN (centromere protein N)
- CENPU (centromere protein U)
- CEP55 (centrosomal protein 55)
- CHEK2 (checkpoint kinase 2)
- CKS1B (CDC28 protein kinase regulatory subunit 1B)
- CNN3 (calponin 3)
- CSE1L (chromosome segregation 1 like)
- CSRP2 (cysteine and glycine rich protein 2)
- CSTA (cystatin A)
- DHCR24 (24-dehydrocholesterol reductase)
- DHFR (dihydrofolate reductase)
- DLGAP5 (DLG associated protein 5)
- DONSON (DNA replication fork stabilization factor DONSON)
- DSCC1 (DNA replication and sister chromatid cohesion 1)
- DTL (denticleless E3 ubiquitin protein ligase adapter)
- E2F8 (E2F transcription factor 8)
- ECT2 (epithelial cell transforming 2)
- EIF4EBP1 (eukaryotic translation initiation factor 4E binding protein 1)
- EMP2 (epithelial membrane protein 2)
- EXO1 (exonuclease 1)
- FANCI (FA complementation group I)
- FEN1 (flap structure-specific endonuclease 1)
- FOXM1 (forkhead box M1)
- GBP1 (guanylate binding protein 1)
- GGH (gamma-glutamyl hydrolase)
- GINS1 (GINS complex subunit 1)
- GINS2 (GINS complex subunit 2)
- GINS3 (GINS complex subunit 3)
- GINS4 (GINS complex subunit 4)
- GMNN (geminin DNA replication inhibitor)
- GTSE1 (G2 and S-phase expressed 1)
- H2AX (H2A.X variant histone)
- HAT1 (histone acetyltransferase 1)
- HELLS (helicase, lymphoid specific)
- HJURP (Holliday junction recognition protein)
- HMGCS1 (3-hydroxy-3-methylglutaryl-CoA synthase 1)
- IGL (immunoglobulin lambda locus)
- ITGA4 (integrin subunit alpha 4)
- ITM2A (integral membrane protein 2A)
- KIF11 (kinesin family member 11)
- KIF18B (kinesin family member 18B)
- KIF20A (kinesin family member 20A)
- KIF4A (kinesin family member 4A)
- KPNA2 (karyopherin subunit alpha 2)
- KRT14 (keratin 14)
- KRT5 (keratin 5)
- LIG1 (DNA ligase 1)
- LMNB1 (lamin B1)
- LTF (lactotransferrin)
- MAD2L1 (mitotic arrest deficient 2 like 1)
- MCAM (melanoma cell adhesion molecule)
- MCM10 (minichromosome maintenance 10 replication initiation factor)
- MCM3 (minichromosome maintenance complex component 3)
- MCM4 (minichromosome maintenance complex component 4)
- MCM5 (minichromosome maintenance complex component 5)
- MCM6 (minichromosome maintenance complex component 6)
- MELK (maternal embryonic leucine zipper kinase)
- MTF2 (metal response element binding transcription factor 2)
- MYBL2 (MYB proto-oncogene like 2)
- MYCBP (MYC binding protein)
- NCAPG (non-SMC condensin I complex subunit G)
- NCAPG2 (non-SMC condensin II complex subunit G2)
- NCAPH (non-SMC condensin I complex subunit H)
- NDC80 (NDC80 kinetochore complex component)
- NREP (neuronal regeneration related protein)
- NTS (neurotensin)
- NUDT1 (nudix hydrolase 1)
- NUSAP1 (nucleolar and spindle associated protein 1)
- OIP5 (Opa interacting protein 5)
- ORC6 (origin recognition complex subunit 6)
- PBK (PDZ binding kinase)
- PCLAF (PCNA clamp associated factor)
- PEA15 (proliferation and apoptosis adaptor protein 15)
- PHGDH (phosphoglycerate dehydrogenase)
- POLA2 (DNA polymerase alpha 2, accessory subunit)
- POLE2 (DNA polymerase epsilon 2, accessory subunit)
- PRC1 (protein regulator of cytokinesis 1)
- PRIM1 (DNA primase subunit 1)
- PRPS1 (phosphoribosyl pyrophosphate synthetase 1)
- PSAT1 (phosphoserine aminotransferase 1)
- PSPH (phosphoserine phosphatase)
- PTGDS (prostaglandin D2 synthase)
- RAB5IF (RAB5 interacting factor)
- RAD51 (RAD51 recombinase)
- RAD51AP1 (RAD51 associated protein 1)
- RAD51C (RAD51 paralog C)
- RAD54B (RAD54 homolog B)
- RFC2 (replication factor C subunit 2)
- RFC3 (replication factor C subunit 3)
- RFC4 (replication factor C subunit 4)
- RFC5 (replication factor C subunit 5)
- RNASEH2A (ribonuclease H2 subunit A)
- RPA3 (replication protein A3)
- RRM2 (ribonucleotide reductase regulatory subunit M2)
- SDC2 (syndecan 2)
- SHCBP1 (SHC binding and spindle associated 1)
- SKP2 (S-phase kinase associated protein 2)
- SLC2A10 (solute carrier family 2 member 10)
- SMCO4 (single-pass membrane protein with coiled-coil domains 4)
- SNRNP25 (small nuclear ribonucleoprotein U11/U12 subunit 25)
- SPC25 (SPC25 component of NDC80 kinetochore complex)
- SPDL1 (spindle apparatus coiled-coil protein 1)
- SUV39H1 (SUV39H1 histone lysine methyltransferase)
- TACC3 (transforming acidic coiled-coil containing protein 3)
- TCL1A (TCL1 family AKT coactivator A)
- TIMELESS (timeless circadian regulator)
- TK1 (thymidine kinase 1)
- TLR4 (toll like receptor 4)
- TMEM47 (transmembrane protein 47)
- TMPO (thymopoietin)
- TPX2 (TPX2 microtubule nucleation factor)
- TRIP13 (thyroid hormone receptor interactor 13)
- TSPAN13 (tetraspanin 13)
- TUBG1 (tubulin gamma 1)
- TYMS (thymidylate synthetase)
- UBE2C (ubiquitin conjugating enzyme E2 C)
- VRK1 (VRK serine/threonine kinase 1)
- YKT6 (YKT6 vesicular SNARE protein)
- ZWINT (ZW10 interacting kinetochore protein)
